Genes Down-Regulated In Foxp2/Olfm3-expressing Neurons Of R6/2 Vs WT PMID32681824
Homo sapiens, Enrichr library HDSigDB Human 2021

Study: PMID:32681824
Set type: gene signatures collected for Huntington's disease research
Resource: https://www.hdinhd.org/

Genes (601):
OLFM3, MAPK4, YIPF1, COL27A1, NAV2, ACTR3B, GRID1, NEDD4L, IQSEC1, SLC24A4, CELF2, PTPN5, ADAMTS3, RASGEF1A, STRN, TTC19, KSR2, PIK3C2B, TRIM9, FGF14, TACC1, LZTS3, ICAM5, GALNTL6, P4HA1,
GPRIN3, UTRN, LZTS1, LRRC7, SLC2A13, CELF4, DIP2B, GAD2, GPR149, YPEL2, NSG2, RHBDL3, ITPR1, ABI2, CALM2, LRTM1, LSAMP, FNDC3B, UNC13A, DENND4A, PHC2, GRIK2, MSANTD3-TMEFF1, HAP1, NELL1,
KCNN2, ABAT, PPP1R2, CNTNAP3, DGKB, GLS, TLN2, TMTC4, GSG1L, PPP4R4, ITGA11, FRY, INF2, KCNAB1, RASSF8, GPR83, KHDRBS3, GABRA2, UBL3, GLP2R, TSNAX, SLC44A5, CACNA1I, ACVR1C, CAMK1D,
GRIN2A, GNB5, PLCL1, KCNH1, ADCY9, ATXN1, STAG1, KCNIP4, THSD4, NEGR1, KLF9, PHACTR1, LMTK2, TMEM191B, ADGRB1, RASGEF1B, CKB, RHOBTB2, KLHL2, RAB3B, GRM7, KIF17, OPCML, SPRED2, RBM20,
EFR3B, SYNE1, EPB41L3, RPS6KA2, SYT1, DLGAP2, RGS8, SV2C, SH3RF3, SRCIN1, PTPRE, CNTN4, GRIK5, PDIA5, MDFIC, ARHGEF9, OSBP2, KCTD16, HS6ST2, MYH10, DEPTOR, CALN1, MAP2K1, KIAA1217, CCSER1,
MTUS2, SOCS2, PLA2G3, MARK1, SYNDIG1L, BRINP2, HERC1, PLEKHG5, RBFOX1, OSBPL8, CHST11, RBFOX3, PDE7B, SSBP4, GPHN, NHSL2, MAPT, DGKG, PLXDC1, SEC14L1, PITPNC1, GRM5, PSD3, PPP1R2P1, SPRED1,
RYR1, TRIM35, ZNRF1, ATP1B3, NIN, RUNX2, MICAL3, SORBS2, ADGRB3, SPTB, GALNT18, STRIP2, SREBF2, ZNF385B, SEMA3E, STUM, S100PBP, TLL1, ZFYVE28, JPH4, PCDH15, ULK4, DOCK10, CDK17, MTCL1,
MPP7, NRXN3, SH3GL2, EXT1, CATSPERE, NECAB1, STXBP5L, OTOF, KCNT2, ATP1A3, GHR, TMEM132B, ADAMTS17, HLF, SH3PXD2A, MYO16, CBFA2T3, LRRK2, IGSF9B, DLGAP3, MDK, SLC35F3, GRIA3, CASZ1, GRAMD1B,
RAB40AL, SLC22A3, PTPRS, KCNQ5, PLCL2, MAT2A, NRGN, CYP46A1, KIRREL3, ARHGAP33, HOMER1, NTRK3, TBC1D8, ARHGEF3, LRRC49, PELI2, HTR4, PTK2B, AHCYL2, SLC4A4, RBMS3, UBR5, DLGAP4, NNAT, SLIT3,
ADCY5, ZMYND8, ERBB4, MRAS, CHST9, FAM219A, GRIP1, CACNA2D3, PDE10A, PTPRN2, MAPK1, GPR88, CALM3, RASAL2, NTRK2, AGFG2, TAC1, SEZ6, TRPC7, ATP2B1, RNF112, PLXNA4, CTNNA3, CLSTN2, RYR3,
B3GALT1, MYT1L, PPP1R1B, ASIC2, SYT16, ABLIM2, RBMS1, SORBS1, GAD1, TGFA, CCDC187, KLHL29, TRIO, GPR158, ARHGAP32, NFATC2, TMEFF1, RAMP1, FNBP1L, CAMK2B, MEST, SCARB1, SHISA9, CDH9, GALNT17,
ARPP19, RGS7BP, FAM184B, PENK, WSCD2, BAIAP2, PPP2R2A, KAZN, ILDR2, PKIG, CNTNAP5, HDAC9, MEIS2, KANK3, RGS9, PACSIN1, JARID2, RAB40B, SRRM3, SCN2A, FUS, CDH13, SPOCK1, CLSTN3, PRKAR2B,
CACNB4, RSRP1, NRCAM, CX3CL1, CNTNAP3B, ATP2B4, SNTB2, LRRFIP1, KCNIP2, UNC13C, SORT1, TANC2, MSRA, SORCS1, RPH3A, TEF, CAMKV, CELF5, NRG3, DPP10, CHD4, ARHGAP10, TNRC6C, COQ10B, CTTNBP2,
CRACDL, CSMD3, NGEF, CNTN5, PPP1R2B, SPON1, PRICKLE1, AHI1, DAB1, PCDH7, VIPR1, DPP6, FOXP2, GRIN1, DIAPH2, HIVEP2, SAMD12, C2CD2, PDE8B, CDH11, PDZD2, DNMT3A, ALCAM, CNKSR2, GRM3,
CACNG4, KIAA1549L, ADAMTSL1, HS3ST4, SLC24A2, CDH22, NOPCHAP1, CAMKK2, ATP8A1, PMEPA1, CA10, KDM3A, ELAPOR1, SRGAP1, SMAD3, RPS6KA3, GFOD1, FRMD4B, FRMPD4, RUNX1T1, KIAA0232, ABL2, BACH2, SORCS2, C1QTNF4,
FGF13, TMEM191C, SYNDIG1, AUTS2, PTPRN, NPTN, RAB40A, ATP2A2, DGKZ, ANK3, XKR6, DRD1, R3HDM2, GRIA2, KCND2, EGFEM1P, GABRG3, RYR2, BRINP1, IGSF21, SLC44A1, KCNQ3, ANKRD33B, NDRG4, ADGRB2,
ARNT2, DTNB, ERC2, SPAG5, GABRA4, INPP4B, PPP1R9A, NEBL, SVOP, SEMA5B, PEX5L, EPHA4, SERPINE2, ITGA5, RGS20, NSF, CPEB2, SHC3, FAM135B, WWC1, ZSWIM5, ADD2, IL1RAPL1, OTUD7A, MATK,
GAS7, PPARGC1B, LYNX1-SLURP2, TESC, KCNIP3, RASGRP1, DGKH, STOX2, RARB, ACTN2, TOX, MDGA2, TMEM178B, LRRTM4, GABRB3, HECW2, SIPA1L1, SYT6, APBB2, MICU1, PBX3, SEMA5A, CYRIA, PLPPR1, SEMA6D,
ITPKA, GRIPAP1, EML1, NETO1, ARPP21, SCAMP1, NOS1AP, ELMO1, PRKCE, RIC8B, PDE4D, LYNX1, PDE9A, GDPD5, ZDHHC14, TTYH1, KALRN, WIPF3, PRKCB, PLCXD3, EPHA7, ADGRL3, PCP4, NUP93, ARHGEF2,
TRPM3, RAP1GAP, SHANK3, ABCB9, KCTD1, GALNT1, TENM4, RNF150, AREL1, GNAL, PDE4B, NRG1, ATP2C1, GPC6, CFAP20DC, FAM110B, CNTNAP3C, R3HDM1, SGCD, CAMK2A, PDE4A, NPAS2, KCNB1, UNC79, PLCB1,
IVNS1ABP, ARF3, CNR1, CHN1, GALNT13, CADM2, OXCT1, BCR, CAMK4, ANO3, ELMOD1, ARHGAP26, DOCK3, STAU2, PRKD1, ARMC9, SLC2A14, PLEKHA5, PTPRM, PDE4DIP, SORL1, CPLX2, RAPGEF4, RABGAP1L, SPTBN4,
PPP3CA, CPNE5, CACNG3, PARD3, GPM6B, KCNK2, CA11, XYLT1, CACNB2, MPPED2, CAP2, SLC2A3, PCDH17, PPP1R1A, RCAN2, MACROD1, CYLD, ATP2B2, PLPPR5, PTCHD1, PTPRG, FHIT, CHN2, REEP1, GRIN2B,
MME, EPHB1, TSHZ1, ALK, FRAS1, PCSK2, PDCD4, DIP2C, PPP1R16B, SCN4B, NR4A1, RIMBP2, JAKMIP1, GNG7, BCL11B, FOXP1, MGLL, ATP1A1, LMO4, DTNA, ROBO1, TMOD1, RXRG, NTM, JCAD,
NETO2, TIAM1, SLC35F1, SPEG, MARK2, TACR1, GPR63, FNIP2, MDGA1, SESN3, PDE8A, CACNA1C, NBEA, PRELID3A, PDE1B, PI4KA, RGS17, DCLK1, SLC6A6, LIX1, SH3GL3, SSBP2, ANKS1B, ENOX1, SLC8A2,
MEF2D
